CPC002 HA1E 6H-tyrphostin 47-10.0
Homo sapiens, Enrichr library LINCS L1000 Chem Pert

Set type: genes differentially expressed after treatment with a drug or compound
Resource: https://clue.io/

Up-regulated or higher (56):
ADGRG1, ADRA1A, AKAP13, ANGPT2, AOX1, ARID4B, BRD3OS, CAPRIN1, CCNA2, CDC14A, CEP76, CNDP2, CSK, CTSB, DICER1, DKFZP434A062, DNAJC6, EHD2, EID1, EPS15, ESR1, GAPDH, GNRHR, HBB, HCRT,
HTR3A, IFT122, IGF1R, IL16, IMPG1, INVS, ITGA7, KAT8, KAZALD1, KDELR2, KLHL9, MAP2K2, MARS1, MCTP1, MLEC, MTCL1, NR0B1, PRPF18, PRPF4, PTGDR, PTK2B, PTMA, RNF34, TAPBPL, TBC1D1,
TJAP1, UBR7, ZNF468, ZNF821, ZNF83, ZNF862

Down-regulated or lower (52):
H2BC4 LOC100506162 ATP5MJ CORO1A ARL2BP CDC14B CPS1 EPB41L1 MYCBP2 RAE1 BBIP1 ARFRP1 CDH2 PPP2R3C EPHA7 EI24 NALF2 TMEM230 DPYD ARHGAP25 AP3B1 APMAP DNAJC22 HLA-DRA ACRV1
ATRX COQ8A CLDN18 CD164 CPNE6 CDT1 MMP1 ADH5 ADRB3 ADCY2 APOE ABCD1 ALDOB ELOC NOP14-AS1 ATP9B WDR26 RALGDS FNDC4 EYA2 DSCR4 GM2A CPNE3 CEP135 ENPP1
DLEC1 SLC25A16
